# Dendritic Cultured Psab-Liposomes Liraglutide GSE144348 3

Organism: Homo sapiens
Source: Enrichr library RNAseq Automatic GEO Signatures Human
Set type: genes differentially expressed between conditions of a GEO RNA-seq study

Up-regulated or higher (250):
AANAT ABCC6 AC010547.9 AC063976.7 ADCY6 AHRR AIF1 AK7 AL365181.1 ALDOC AMT ANG AOC2 ARHGEF10 ARID5B ARMCX1 ATP1B2 ATP2A1 AURKC BEND6 BLOC1S3 BLTP1 BNIP3 BNIPL BTAF1
BTG1 BTG3 BTN3A1 C18orf32 C1QTNF2 CA14 CARD16 CATSPERB CAV2 CCDC150 CCDC174 CCDC62 CCNI2 CCR3 CD72 CDC25C CDK5R1 CDR2L CFAP107 CFAP92 CHD2 CIART CLEC3A CMTM2 CNDP1
CNTD1 COMP CRHBP CTB-52I2.4 CTD-2192J16.17 CTRC CX3CL1 CYP1B1 CYP2R1 DMXL2 DNAH11 DNAJC19P5 DNHD1 DONSON DUOX2 EEF1A1P11 EGLN3 EHD2 EIF3F ENAH EPB41L3 ERMN ERO1A FADS6 FAM227A
FAM53C FANCD2 FBXO36 FBXO40 FOXL2NB FRG1DP GARNL3 GATA3 GBP2 GDA GDPD3 GIPR GNRH1 GOLGA8M GP6 GPC2 GPR82 GS1-259H13.13 GSDMA GUCY2EP HABP4 HECW2 HMBOX1 HSD11B1L HSD17B7P2
HSP90AB4P IAPP IHO1 IL1A IL23A ILDR2 IRAK2 ITGAE ITGB7 KCTD19 KDELR3 KIF6 KLK11 KLK2 KNTC1 KRR1P1 LA16C-306E5.2 LGI1 LINC03040 LPAR6 LRFN1 LRRC70 LTBP2 MEGF11 METTL9
MIR9-1HG MS4A6E MTCO1P40 NDRG1 NFASC NFKBID NIPAL4 NIPSNAP3B NKD1 NLGN2 NMRK1 NOTCH2NLA NPAS2 NUCB2 NXN OASL OFD1 OSTCP1 PABPC1P3 PAGE2B PCDHB13 PCDHGA8 PIWIL2 PLIN5 PLPP2
PNMA2 POTEH PPIL3 PRDM14 PSMD10P1 PTTG1 QPRT RAB3B RAB6B RADX RBIS RBM44 RCN1P2 REM2 REPS2 RGPD5 RHOB RICTOR RNASE4 RP1-130H16.18 RP11-110I1.5 RP11-123C21.2 RP11-159D12.5 RP11-255H23.2 RP11-345J4.3
RP11-358L22.2 RP11-437B10.1 RP11-483G21.3 RP11-503N18.5 RP11-514O12.4 RP11-571F15.2 RP11-903H12.5 RP5-864K19.6 RP9P RPL17P50 RPL18P10 RPS3AP26 RPS3AP6 S100Z SAMSN1 SAXO4 SCML1 SERPINE2 SFT2D3 SH2D1A SIPA1L1 SKAP1 SLAMF9 SLC10A1 SLC13A5
SLC23A2 SLC26A8 SLC7A11 SLC9B1 SMIM24 SPESP1 SRGAP2B SRGAP2C STAT4 STRCP1 STX2 SULT2A1 SV2B SYTL3 TCEAL9 TECRL TERB1 TFPI THBS1 THSD4 TINCR TMEM178A TMEM71 TMPRSS4 TRAPPC2B
TRPM8 TTLL3 TTLL4 TUBA4A VLDLR VNN3P WDR53 WNK4 ZBTB25 ZFYVE16 ZMYM2 ZNF157 ZNF222 ZNF226 ZNF256 ZNF257 ZNF350 ZNF430 ZNF506 ZNF597 ZNF695 ZNF774 ZNF876P ZNF880 ZSCAN22

Down-regulated or lower (250):
ABCC13, ABCC5, AC008268.2, AC010970.2, AC018755.18, AC021106.1, AC093616.4, ACE, ACSS1, ADGRE2, ADPRHL1, ADRA2B, AIMP2, AKAP1, ALDH5A1, ANKRD52, ANXA4, ANXA9, AQP11, ARHGEF40, ARSD, ATP5MF-PTCD1, ATPSCKMT, BATF3, BOLA2,
BTBD6, BTNL8, CAPN3, CARD11, CARMIL1, CAVIN2, CC2D1B, CCR5, CD209, CD300C, CDC42EP2, CDK14, CFAP184, CGNL1, CIITA, CLN6, CNN2, CNNM3, CUEDC1, CYP4F60P, DAG1, DDIAS, DENND2B, DEPDC5, DEPP1,
DIS3L, DIS3L2, DTD2, DTX3L, DUSP2, EARS2, EIF2AK2, EPAS1, EXD2, FAM86C1P, FARP1, FBXL17, FGD2, FOS, FOSB, FRAT1, GDAP1, GIMAP1-GIMAP5, GLYR1, GNPNAT1, GOLIM4, GPAT2, GPATCH4, GPR153, GRB10,
H1-4, H2BC12L, H2BC21, HERC6, HFE, HHAT, HIC1, HNRNPM, HORMAD1, HS6ST1, HTATSF1P2, ID3, IER2, IFIT1, IFIT3, IFT70B, IKBKE, IL17D, IL21R, IL7, ILF3, INTS9, ISL2, ITPRIPL2, KAT14,
KCNK6, KDM2B, KDM8, KIF1C, KLHL42, KRT8P33, LETM1, LRGUK, LRRC63, MAPKBP1, MARCHF3, MARS2, MAVS, MAZ, MBLAC2, MCOLN1, MCOLN3, MCTS2, METAP1D, MICAL2, MICOS10-NBL1, MLKL, MMP10, MRTFA, MTCL2,
MUC20, MVB12B, MYCL, MYH9, MYLK4, NAA40, NACA4P, NBPF4, NECTIN1, NFAM1, NFIX, NIPAL2, NOP14, NR4A2, NRSN1, ODF2, OSM, OSTM1, PARD6A, PARP12, PARP9, PBX3, PDCD11, PDCL3, PDE3B,
PDIA3P1, PELI3, PGAM5, PIK3CD, PLXNA1, POLR1A, POLR3B, POLR3H, PPIL1, PRKCE, PSD3, PSEN2, PTPN18, RAB4B-EGLN2, RANBP10, RASSF8, RERE, RFXAP, RGS14, RGS20, RIMBP3, RP11-108O10.8, RP11-486B10.4, RP11-544M22.13, RP11-686D22.3,
RP11-717K11.2, RP11-98J23.1, RP13-16H11.9, RP5-1052I5.2, RPL32P1, SAMD9L, SAMHD1, SCFD2, SCLY, SDC1, SEMA6A, SEPTIN3, SH3BP5L, SIGLEC5, SIGLEC6, SLC12A9, SLC18A2, SLC24A2, SLC38A12, SLC38A7, SLC39A12, SLC5A6, SLC7A1, SPCS2P4, SPDYE2,
SPRYD3, SPTBN5, STBD1, STS, STX3, SUCNR1, TARDBP, TBC1D14, TBC1D4, TCHH, TDRD6, TEX261, TFEB, THTPA, TIMCC, TIRAP, TMEM150A, TMEM201, TMEM39B, TNS3, TPM3P6, TRANK1, TRAPPC14, TREML1, TRPM2,
TSKS, TTC9, TUNAR, TVP23C-CDRT4, UBFD1, UBIAD1, UBTF, UNC79, URB2, VANGL1, VAV2, WDR4, WDR77, WNT5B, XKR3, ZC3H7B, ZDHHC14, ZFP3, ZFP41, ZFP92, ZNF185, ZNF252P, ZNF33B, ZNF804A, ZWINT

Study: GSE144348
